BRD-K67314051
Homo sapiens, Harmonizome dataset LINCS L1000 CMAP Chemical Perturbation Consensus Signatures

Set type: small molecule perturbation
Association: gene-small molecule associations by differential expression of gene following small molecule perturbation
Measurement: gene expression by L1000 assay

Increased expression (13):
CHP1, RBMX, TIMP1, CTSZ, ZNF710, SPA17, DNAI1, PSME3, SLC16A5, DNAAF11, DZIP1, PRKD1, AP2B1

Decreased expression (17):
DNAJA3, C2orf72, DNASE1L2, NFATC3, IL22RA1, SERPINB7, DEFA6, PRG2, STUB1, MTRF1, MARCHF3, IPPK, SPRING1, CCNL2, F10, CEBPE, CDSN
